Gene list: Epalrestat-2500 mg/kg in CMC-Rat-Liver-1d
Species: Rattus norvegicus
Database: Enrichr library DrugMatrix
Set type: genes differentially expressed in rat or human cells and tissues after a compound
Resource: https://ntp.niehs.nih.gov/drugmatrix/

Up-regulated or higher (289):
Aadat, Abcb6, Abcc2, Abcc3, Abcc4, Acaa1b, Acaa2, Acadm, Acat1, Acox1, Acsl1, Acsl4, Acsm2, Acy1, Adh1c, Adh7, Adi1, Adora3, Afg3l2, Ahcy, Aig1, Ak2, Ak3, Akap4, Akr1c14,
Akr1d1, Akr7a3, Akt2, Alas1, Alb, Aldh6a1, Aox1, Apoa2, Arf4, Arg1, As3mt, Asns, Atad3a, Tat, Atp5f1a, Atp5f1d, Atp5mc1, Bcap31, Blzf1, Bri3, Bud23, C1qbp, Canx, Cavin3, Cbs,
Cdv3l1, Cept1, Ces1c, Ces1e, Cfl1, Chchd3, Cldn3, Clta, Cmbl, Cops2, Cox5a, Cpt1a, Cpt2, Creg1, Crot, Csad, Ctbp1, Cth, Cyb5a, Cycs, Cyp51, Ddc, Ddx21, Decr1, Dohh,
Dstn, Eef1e1, Ehhadh, Eif2s1, Eif2s2, Eif3h, Eif4a1, Eif4ebp1, Eif5, Emc3, Enc1, Enpp2, Ephx1, Ephx2, Exosc5, Fabp1, Fam162a, Fh, Fkbp1a, Fmo3, Fth1, Fyttd1, G0s2, Gadd45a, Gars1,
Gch1, Gclc, Gclm, Gdf15, Glyatl2, Gpat4, Grpel1, Gsr, Gsta2, Gstm1, Gsta3, Gstp1, Gstt3, Haao, Hadh, Hadhb, Havcr1, Herpud1, Hibadh, Hikeshi, Hmga2, Hmgcr, Hmox1, Hnrnpa1, Hnrnpf, Hnrnpk,
Hp, Hprt1, Hsd17b2, Hspa8, Hspb8, Hspe1, Icam1, Ifrd1, Il1rap, Ipo4, Ipo7, Itgb1, Jagn1, Kcna2, Klf9, L3mbtl2, Lars1, Ldhal1, Lgals8, LOC103690178, LOC120102456, Lrpprc, Lyplal1, Marchf6, Me1,
Mfsd2a, Mgmt, Mif, Minpp1, Mogs, Mrps12, Mrps30, Mtss1, Ncln, Ndufb5, Nifk, Ninj1, Nlgn2, Nob1, Nop58, Npepl1, Npm1, Nqo1, Nudt4, Nudt7, Nupr1, Orm1, Osgin1, Oxsr1, P4hb,
Pabir1, Paics, Pbld1, Pcbp1, Pcsk6, Pebp1, Pgam1, Pgk1, Pgm1, Pgrmc1, Phb2, Pitrm1, Plpbp, Plpp2, Pnpla2, Polr1b, Pon1, Ppcs, Ppp1cb, Ppp2ca, Prdx1, Proc, Prps1, Psat1, Psma1,
Psmb7, Psmd2, Psph, Ptcd3, Ptgr1, Rab5if, Rack1, Ran, Rapgef4, Rbbp7, Reep6, Retreg1, Retsat, Rfk, RGD1561181, RGD1563521, RGD1564906, Rpl10, Rpl10a, Rpl12, Rpl29, Rpl39, Rpl6, Rps10, Rps11,
Rps15, Rps17, Rps19, Rps5, Rps6, Rps7-ps20, Rps8, Rpsa, Sars1, Sdcbp, Selenbp1, Sephs2, Serpina3n, Slc22a1, Slc25a20, Slc25a3, Slc27a2, Slc38a2, Slc38a3, Slc3a2, Slc40a1, Slc48a1, Snrpb, Sorbs1, Sqor,
Srm, Srsf11, Srsf5, Srxn1, Stard7, Stat3, Stmn1, Stmp1, Stradb, Sult1e1, Tcp1, Tfam, Timcc, Timm13, Timm8a1, Tmem14c, Tmem205, Tmem41a, Tpt1, Tsku, Ttn, Txn1, Ube2b, Ubqln1, Ugdh,
Ugp2, UGT1A6, Vdac2, Vdac3, Vmp1, Wdr12, Wdr83os, Yars1, Ybx3, Ywhah, Zc3h15-ps3, Zeb1, Zfp354a

Down-regulated or lower (311):
Creld2, Cyp2c6, Prdx4, Pnrc1, Rab29, Otc, RT1-Da, Cmtr1, Banf1, Ftcd, Ethe1, Pxmp2, C1s, Echs1, Stap2, Pdia5, RGD1565889, Naxe, Tsc22d1, Notch2, Serping1, Nrep, Tmem183a, Prodh2, Amacr,
Acly, Mpc1, Spcs3, Carhsp1, Lcat, G6pc1, Gbe1, Isca2, Ang, Pkig, Upb1, Msrb1, Pex19, Dio1, Sc5d, Fads2, Nsdhl, Fahd2a, Kynu, Oaf, Ctsh, C3, Slc25a30, Mrpl41, Mgst1,
Ccdc126, Churc1, Tmed7, St3gal6, Itih3, Rpl32, Sdhb, Bsg, Scp2, Fcna, Slco2b1, Tyrobp, Furin, Dnajc15, Msmo1, Popdc2, Ubl4a, Cd74, Mrpl15, Ndufb11, Fbxo9, Wbp1l, SULT1C1, Sdf2l1, Dgat2,
Zfand6, HSD3B, Gnmt, Acp2, Cd302, Clpx, Inmt, Selenop, Psmc2, Slc22a18, Pah, Abca8a, Vkorc1, Cisd1, Lipc, Hnrnpm, Crem, Ostf1, Hspa5, C18h18orf32, Copz1, Reln, Puf60, Kank1, Hao2,
Pccb, Ppp1r3c, Anapc11, Cul3, Manf, Tnfrsf9, Itih4, Ube2l6, Mat1a, Pkdcc, Csrp1, Tst, Mcee, Cyp1a2, Prxl2b, Sert1, Fmc1, Map2k5, Rnaset2, Ldha, C9, Pecr, Eef1b2, Cyp7a1, Cp,
Rab38, Tbca, Cyp2c22, Apoa5, Baat, Myh9, Cyp2a2, Sdf4, Serpina3c, Eef2, Lman1, Cyp2f4, Aldh3a2, Cdo1, Uxt, Vps25, Abcb11, Rnls, Avpr1a, Usp18, Mtch2, Grhpr, Apoe, Psma5, Ndufa5,
Dnase1l3, Rdh11, Mtarc1, Tmem176a, Rnf128, Cxcl12, Zfp36l1, Gucy1b2, Nr1h3, Napa, Amfr, Cideb, Gamt, Helz2, Plg, Ppa1, Cdipt, Tmem256, Mrps5, Apoc1, Stat2, Rarres2, Comt, Pck1, Acss2,
Pttg1ip, Cyp3a18, Nit1, Atp5mc3, Abhd2, Pgap6, LOC100910973, Dhrs1, C4bpa, Aif1, Mrfap1, Mpnd, Adtrp, Pklr, Maob, Ccl6, Insig2, Atp6v0b, Pemt, Rnase4, Ctdsp1, Serpina10, Sec23b, Sdc2, Psmb3,
Srd5a1, Dab2ip, Serpind1, Sub1, Nfe2l2, Stt3b, Acadl, Ssr2, Dlc1, Vtn, Ndufb8, Cdc50a, Pc, Cyp3a23-3a1, Tmem53, Nit2, Gusb, Khk, Dexi, Mtarc2, Fasn, Apoa1, Arhgef19, Ca3, Sparc,
Npc2, Uso1, Nfib, Enpp3, Cope, Tmed9, Capn15, Fcgrt, Prodh1, Pfdn1, Sar1b, Nme3, Ldhd, Fndc3a, Pts, Dapk1, Tmem50a, Prkd3, Diaph1, Oas1k, Fetub, Slc22a7, Psma4, Spp2, Tspan12,
Sult2a1, LOC120101643, Alcam, Cdh1, Azgp1, Slc39a8, Pmvk, Wfdc2, Mgat4b, Cyp2c11, Abcc6, Serpina3m, Echdc2, Ctsf, Lrp1, Fmo1, Alad, Glul, Lhpp, Rbp1, Dynlt3, Rps20, Akr1a1, Use1, Chmp5,
Pyroxd2, Fabp7, Arap1, Cdh17, Pnp, Cpb2, Cd14, Gckr, Hrg, Egfr, Gc, Mrps23, C2, Tmbim6, Sult1a1, F10, Fdft1, Sumo3, Hsd17b6, Bckdhb, Urah, Yipf1, Trappc1, Rcbtb2, Mvd,
Slc19a2, Smpd1, Apcs, Plaat3, Rab11a, Slc34a2, C1qa, RGD1565157, Stac3, Dpagt1, Hexa
